CRCGN015_MCF10A_48H:M05
Homo sapiens, Harmonizome dataset Carcinogenome Chemical Perturbation Carcinogenicity Signatures

dimethyl hydrogen phosphite 33.43 um perturbation at 48 h in MCF10A (Carcinogenome)

Set type: small molecule perturbation
Association: gene-small molecule perturbation associations by differential expression of gene following small molecule perturbation
Measurement: gene expression by L1000 assay

Increased expression (16):
TIAM1, DRAP1, NFKBIE, SIRT3, RSF1, GDPD5, MCOLN3, MREG, MOXD1, LGALS14, GLI3, ALG8, DEAF1, INPP4B, SERPINH1, LAMP3

Decreased expression (17):
CCNH, COG7, IGFBP7, VIM, MT2A, TM9SF3, ADI1, ARFGAP1, YTHDF1, BCAS1, BTBD1, PCCB, ZFYVE16, TRPV4, BCAS2, HSPA1A, KRT14
